PPP1CB
Homo sapiens, CM4AI KOLF21J CRISPRi Gene Perturbation Atlas, Harmonizome

Up-regulated genes (263):
ABCC11 ABCG8 ACKR3 ACOT1 ADAM8 ADAMTS15 ADGRG3 ADPRH AJM1 ALAS2 ALDH18A1 ALDH8A1 ANAPC2 ANKRD34A ANXA1 APOB APOBEC3H AQP7 ARG1 ARL5C ARL6IP1 ASMT AZGP1 B4GALNT1 BAAT
BNIP3L BUD23 C10orf67 C14orf180 C17orf107 C1QTNF8 CACNG2 CALD1 CAMK2A CASP4 CASQ2 CBY2 CCDC152 CCER2 CCN3 CCR6 CD96 CDH19 CENPF CER1 CHRND CIMIP4 CITED1 CKM CLDN5
CLEC14A CLEC4A CMTM1 COMMD7 CRTAM CRX CSMD3 CST4 CTRB1 CYP2J2 CYP2S1 CYP4F12 DAP DCST1 DDX25 DNAI7 DRC12 DRD1 DUSP13B DUSP26 EBI3 EFCAB9 ENPP4 ENTPD8 EPN1
EPPIN ESPNL EVPL F5 FABP6 FAM107A FAM163A FCRLB FHIP1A FHIP1B FLACC1 FLI1 FRG2C FRMPD1 FSTL3 FZD1 FZD9 GAL3ST2 GDF6 GLRA3 GMEB1 GMPPA GOLGA6A GPRC5A GSC
GSK3A GSTO2 GSTT2B GZMM HCRTR2 HECW2 HES4 HMGCS2 HMX2 HPSE2 HPX HSD17B13 HTR4 HTR7 ICAM2 IL19 ITGAL ITGB7 ITPRIPL2 KASH5 KCNA3 KCNIP3 KISS1 KLHL1 KLHL10
KLHL34 KYNU LCA5 LHCGR LKAAEAR1 LOC112694756 LOC124902436 LOC124903233 LRTM3 LYST MAMLD1 MAP3K3 MCM10 MDFIC MEIS1 MIXL1 MMP16 MTMR1 MUC1 MYNN MYO16 MYO3A NCAM2 NDP NDUFAF3
NETO1 NIPSNAP3B NLRP10 NLRP2 NPAP1 NPIPA6 NR1H2 OAZ3 OPALIN OR10AG1 OR2AT4 OR52P1 OR9Q1 ORM2 OTP OXT P2RY2 PCDHA3 PDK4 PEX5L PF4 PLAA PLGLB1 PODN PPIP5K2
PPP1R14C PPP1R17 PPP1R18 PRAP1 PRG2 PSD4 PSRC1 PTGER4 PTGS1 PTPRH PXT1 QTGAL R3HDML RAB36 RAET1E RAMP3 RBM20 RHBG RHCG ROM1 RPL3L S100A1 SAMD11 SAMD15 SASH1
SCARA5 SCGN SCN1A SCN2B SEMA6B SEPTIN1 SEPTIN2 SERPINA11 SHCBP1L SIGIRR SIGLEC16 SIGLEC5 SIGLEC9 SIX3 SLC25A38 SLC26A1 SLC35G5 SLMAP SMCO3 SMKR1 SMPX SP6 SPAAR SPDYE6 SPON2
SPX SST STOML1 SULT2A1 SYCP1 SYCP2 TBPL2 TCEAL4 TEC TEX19 TEX38 TEX48 TLR4 TMEM164 TMOD4 TNFSF10 TRPC6 TSSK4 TUBA3D TUBA8 TULP2 UBE2B UBR2 UCP1 UGT1A9
UNC93A UROC1 USH1G VCAM1 VSIG10L2 VWA3B ZIC4 ZNF121 ZNF266 ZNF365 ZNF404 ZNF561 ZNF98
